Organism: Homo sapiens
Source: CM4AI KOLF21J CRISPRi Gene Perturbation Atlas, Harmonizome

Up-regulated genes (207):
AANAT, ABCB11, ABCC12, ACKR1, ACVRL1, ADCY5, ADRM1, ALAS1, ALOX15B, AMPD1, ANKRD30B, ANKRD61, ARHGAP18, ARID3C, ARL5C, ASB10, ASB4, ASCC1, ASGR2, ASPA, B4GALNT1, C1orf141, C1orf87, C22orf31, C3orf22,
CABCOCO1, CACNA1S, CACUL1, CCBE1, CCK, CCL5, CD302, CEP250, CFAP97D2, CFC1, CFHR3, CHRNA6, CIMIP2C, CLDN2, CLDN34, CLEC14A, CLRN2, CPE, CR2, CROCC2, CRYBB2, CRYGA, CSF1R, CTBS, CUL7,
CYP4F22, DDX49, DGCR6L, DLK1, DMBX1, DNAAF1, DQX1, DRC7, DUOXA1, ECM1, ENPP7, EPCIP, EPOP, EXPH5, EXTL1, FADS6, FAIM2, FEN1, FGD4, FGF16, FGF5, FIMP1, FKBP6, FNDC9, FOCAD,
FOXR1, FRMPD1, FSCN2, GAL3ST2, GDF6, GDF9, GFPT1, GGT5, GGT6, GH1, GJB4, GLI2, GPATCH2L, GPD1, GPR62, GRAPL, GSTA1, H2AC20, H3-5, HAO2, HES7, HK3, HMX3, HNF4A, HPGDS,
HTR2A, IFIT5, IL17REL, IL22RA1, IL33, IL40, KCNA2, KCNK9, KIF4B, KRT17, KRT80, LRRC15, LRRC73, LYG1, MAEL, MAGEB2, MIA, MOV10L1, MPP4, MST1, MSX1, MSX2, MYF6, MYOM3, NCR3,
NKX2-6, NLRP6, NTRK1, NUP35, NUP62CL, NUTM2B, NXF3, NXPH1, OLFML3, OR11A1, OR51B5, OR52A5, OR52N4, OR6X1, OR9Q1, OTUD6B, PADI4, PARP10, PAX9, PCDHGB2, PIK3R2, PITX3, POU2AF1, POU4F2, PPIF,
PRR35, PRSS21, PRSS57, PSG3, PSG8, PSMA8, RAB6A, RAET1G, RELCH, RPEL1, SAMTOR, SCIN, SCNN1G, SEMA3D, SERPINB11, SERPINB3, SH3PXD2A, SIN3A, SLAMF1, SLC25A33, SLC25A34, SLC26A1, SLF2, SMIM35, SOX18,
SPDYE8, SPECC1L, SPEM1, SPMAP2L, SPMIP10, SPRR2A, SPTLC1, TAF9B, TBATA, TDO2, TFE3, THSD1, TLE6, TM4SF5, TMEM72, TNNT1, TPPP2, TRIL, TRMT61B, TSPAN32, UGT2B11, ULBP1, UNC13C, VCX3B, WASHC5,
WNT11, YAE1, ZBTB47, ZNF254, ZNF682, ZNF747, ZNF99

Silenced gene: HTR7
